Autism Susceptibility Genes PMID21614001
Homo sapiens, Enrichr library HDSigDB Human 2021

Study: PMID:21614001
Set type: gene signatures collected for Huntington's disease research
Resource: https://www.hdinhd.org/

Genes (138):
PLN, PTCHD1, EIF4E, TSC1, EN2, RBFOX1, PAPPA2, NLGN1, GPHRA, TDO2, RNF182, NLGN4Y, DISC1, NEGR1, CACNA1C, RNF8, GRPR, DMD, NIPBL, TSC2, GABRA4, TPPP, PTPN11, GRIN2A, ANKRD12,
INPP1, NLGN3, ZNF880, FBXO40, ARX, NSD1, DPP6, ATRX, SHANK3, GRID1, ASTN1, DLGAP2, UBE3A, NF1, PDE9A, WNT2, DHCR7, PCDH10, CDH10, LAMB1, CNTN3, GABRA5, DUOXA1, SCN7A, TBX1,
AFF2, CNTNAP2, DMPK, CNTN4, ITGA4, GALNT13, AVPR1A, OXTR, STK3, NRCAM, COP1, VPS13B, SLC25A12, MTF1, FGD1, PCDH9, MET, DPYD, CD83, PKNOX1, REEP3, ST7, SUCLG2, CDH18, ANKRD11,
DIPK2A, CDH9, PTEN, DPP10, PIP5K1B, SHANK2, CDKL5, HTR3A, FMR1, CTNND2, AGMO, NDUFV3, CREBBP, RAI1, IL1RAPL1, NLGN4X, ITGB3, GRIK2, SLC4A10, FHIT, TPH2, GATA3, KLHL3, PRKAG2, NSMCE3,
AHI1, SLC6A4, RIMS3, PRKCB, MDGA2, KCNMA1, NBEA, GALNT9, CADPS2, MECP2, CA6, PAK5, B3GALT6, SLC6A8, RB1CC1, AGAP1, NRXN1, SLC9A9, GRM8, PIK3CG, JMJD1C, UBE2H, SRPK2, ADSL, AUTS2,
GPHRB, GABRB1, GABRG1, ASTN2, PRKN, SEMA5A, SHANK1, HOXA1, CHD7, WDR4, TSPOAP1, GABRB3, CAP2
